Organism: Homo sapiens
Source: Harmonizome dataset Carcinogenome Chemical Perturbation Carcinogenicity Signatures
Set type: small molecule perturbation
Association: gene-small molecule perturbation associations by differential expression of gene following small molecule perturbation
Measurement: gene expression by L1000 assay

Increased expression (44):
MAP7, LSR, TATDN2, NUDT9, HERC6, INPP4B, PPARG, CCL2, CXCR4, FAM20B, PRKCH, HEBP1, CHN1, VAV3, CDPF1, NOSIP, STXBP2, DIPK1A, VPS28, ABHD6, PCDHB11, POLR2I, TOR1AIP2, DHRS9, GPATCH8,
PXMP2, UFM1, RRS1, PMM2, CTTN, CKAP2, YTHDF2, ANKRD17, PSMB8, SLC22A1, GSTZ1, KIF20A, WDR43, ECEL1, RIC8B, ICAM1, IKBKE, COPZ1, SPC25

Decreased expression (40):
- LDHD (lactate dehydrogenase D)
- IARS2 (isoleucyl-tRNA synthetase 2, mitochondrial)
- CCNB2 (cyclin B2)
- PCNA (proliferating cell nuclear antigen)
- ZMIZ1 (zinc finger MIZ-type containing 1)
- OXA1L (OXA1L mitochondrial inner membrane insertase)
- C2CD5 (C2 calcium dependent domain containing 5)
- DNAJA3 (DnaJ heat shock protein family (Hsp40) member A3)
- CNDP2 (carnosine dipeptidase 2)
- CHMP4B (charged multivesicular body protein 4B)
- NT5DC2 (5'-nucleotidase domain containing 2)
- CDC20 (cell division cycle 20)
- KDM3A (lysine demethylase 3A)
- LOC124907782 (dual specificity protein phosphatase 22)
- CTSD (cathepsin D)
- HMGCS1 (3-hydroxy-3-methylglutaryl-CoA synthase 1)
- CD58 (CD58 molecule)
- TLCD3A (TLC domain containing 3A)
- SLC7A5 (solute carrier family 7 member 5)
- GNAS (GNAS complex locus)
- CTNND1 (catenin delta 1)
- MAPK13 (mitogen-activated protein kinase 13)
- CDC25B (cell division cycle 25B)
- ZW10 (zw10 kinetochore protein)
- WASHC4 (WASH complex subunit 4)
- PEG10 (paternally expressed 10)
- PRPF4 (pre-mRNA splicing tri-snRNP complex factor PRPF4)
- PKIG (cAMP-dependent protein kinase inhibitor gamma)
- PSMB10 (proteasome 20S subunit beta 10)
- RFC2 (replication factor C subunit 2)
- HS3ST2 (heparan sulfate-glucosamine 3-sulfotransferase 2)
- PMS2 (PMS1 homolog 2, mismatch repair system component)
- DNAJB6 (DnaJ heat shock protein family (Hsp40) member B6)
- ARMCX1 (armadillo repeat containing X-linked 1)
- PLEKHA5 (pleckstrin homology domain containing A5)
- BCL2L2 (BCL2 like 2)
- GOLGA8A (golgin A8 family member A)
- SNX11 (sorting nexin 11)
- PLSCR4 (phospholipid scramblase 4)
- TGFB3 (transforming growth factor beta 3)

Gene list: CRCGN009_HEPG2_24H:J13
DMSO perturbation at 24 h in HEPG2 (Carcinogenome)
